Gene list: CPC014 A549 24H-s1019-10.0
Species: Homo sapiens
Database: Enrichr library LINCS L1000 Chem Pert
Set type: genes differentially expressed after treatment with a drug or compound
Resource: https://clue.io/

Up-regulated or higher (76):
NIPSNAP1, WASHC3, CEP164, IGFBP1, GAR1, RAB2A, PTPRO, CYP2A7P1, ZSCAN32, PLP2, RGS5, ACTL7A, PKLR, PLXNA1, ACTB, PWP1, AKR1C2, WSB1, IGHM, PROS1, RIMS2, HUNK, B9D2, NUDT21, SERPINB13,
CGA, GTF2H2B, RPA1, DNM1L, UBAP2L, RREB1, MED12, SPINK2, L1CAM, ADH5, PRX, TMEM97, HESX1, ATAD2, LDLRAP1, KAT8, RFPL2, CUL5, ZNF83, EPRS1, IGSF3, MARCKS, AOX1, TP53BP1, MAGI2,
WSB2, LONP2, SLC22A1, PPP1R14D, EDA2R, OR1D2, FUBP1, NR0B2, SQLE, CFAP68, EHD2, USP14, KCNN4, BLOC1S1, NOS3, POLR2B, MSX1, SRSF11, AGER, PLXDC1, NQO2, SPPL2B, SLC29A1, RPL18, FFAR2,
SYNRG

Down-regulated or lower (61):
- AIMP2 (aminoacyl tRNA synthetase complex interacting multifunctional protein 2)
- ALOX12 (arachidonate 12-lipoxygenase, 12S type)
- AP1M2 (adaptor related protein complex 1 subunit mu 2)
- AP3S2 (adaptor related protein complex 3 subunit sigma 2)
- APC2 (APC regulator of Wnt signaling pathway 2)
- ATF4 (activating transcription factor 4)
- ATG12 (autophagy related 12)
- ATP6V1D (ATPase H+ transporting V1 subunit D)
- ATP9A (ATPase phospholipid transporting 9A)
- ATRX (ATRX chromatin remodeler)
- BCLAF1 (BCL2 associated transcription factor 1)
- BTBD7 (BTB domain containing 7)
- BTD (biotinidase)
- CACYBP (calcyclin binding protein)
- CD27 (CD27 molecule)
- CD7 (CD7 molecule)
- CENPC (centromere protein C)
- CEP131 (centrosomal protein 131)
- CETP (cholesteryl ester transfer protein)
- CIAO3 (cytosolic iron-sulfur assembly component 3)
- COPZ1 (coat protein complex I subunit zeta 1)
- CTR9 (CTR9 component of Paf1/RNA polymerase II complex)
- DAXX (death domain associated protein)
- DEFB1 (defensin beta 1)
- DEPDC5 (DEP domain containing 5, GATOR1 subcomplex subunit)
- DFFB (DNA fragmentation factor subunit beta)
- DSG2 (desmoglein 2)
- EML3 (EMAP like 3)
- EPS8 (EGFR pathway substrate 8, signaling adaptor)
- ESRRA (estrogen related receptor alpha)
- ESS2 (ess-2 spliceosome associated protein)
- FGFR3 (fibroblast growth factor receptor 3)
- FIRRM (FIGNL1 interacting regulator of recombination and mitosis)
- GFI1B (growth factor independent 1B transcriptional repressor)
- GMIP (GEM interacting protein)
- GNRHR (gonadotropin releasing hormone receptor)
- HADHA (hydroxyacyl-CoA dehydrogenase trifunctional multienzyme complex subunit alpha)
- HCG4 (HLA complex group 4)
- HFE (homeostatic iron regulator)
- HLA-DQB1 (major histocompatibility complex, class II, DQ beta 1)
- IGFALS (insulin like growth factor binding protein acid labile subunit)
- IREB2 (iron responsive element binding protein 2)
- ISOC1 (isochorismatase domain containing 1)
- KIFBP (kinesin family binding protein)
- LAMB4 (laminin subunit beta 4)
- MAPK9 (mitogen-activated protein kinase 9)
- MAPKAPK5 (MAPK activated protein kinase 5)
- MRPS2 (mitochondrial ribosomal protein S2)
- NGRN (neugrin, neurite outgrowth associated)
- NPBWR2 (neuropeptides B and W receptor 2)
- NUP93 (nucleoporin 93)
- OXCT1 (3-oxoacid CoA-transferase 1)
- PIGB (phosphatidylinositol glycan anchor biosynthesis class B)
- PMP22 (peripheral myelin protein 22)
- RAB11FIP2 (RAB11 family interacting protein 2)
- RSU1 (Ras suppressor protein 1)
- SH3BP5 (SH3 domain binding protein 5)
- SNX6 (sorting nexin 6)
- STAT5B (signal transducer and activator of transcription 5B)
- TFDP1 (transcription factor Dp-1)
- ZNF10 (zinc finger protein 10)
